# MGS1327 Murine male age10to12w diaphragm v gastroc GSE9954

Organism: Mus musculus
Source: Enrichr library SysMyo Muscle Gene Sets
Set type: genes differentially expressed in disease samples or models against controls
Resource: http://sys-myo.rhcloud.com/

Up-regulated or higher (169):
4933437G19Rik, Abhd16a, Acin1, Acox2, Acta2, Acy3, Adam6b, Adamtsl5, Adarb1, Afg1l, Agpat1, AI314180, Ak1, Alkbh5, Ap1g1, Ap2s1, Apba3, Atf6b, Atp6v0a2, AU040320, B230217O12Rik, Bach1, BC048609, Bltp3a, C2cd2,
Cacna1s, Carm1, Cbl, Ccdc92, Cdh23, Cdk16, Cdk18, Champ1, Cnot3, Commd9, Crkl, Cst3, Cyp11b2, Ddost, Ddx6, Dgkh, Dhx38, Drg2, Dyrk1a, Eif1b, Eif4g1, Eloa, Epas1, Epm2aip1, Evi5l,
Fbxl15, Fbxo28, Fitm2, Flna, Gabrb2, Gna12, Golt1b, Gp9, Gpam, Gpc1, Hdlbp, Hectd4, Hif1an, Hpcal1, Hs6st3, Ifngr1, Ints1, Ipo4, Jarid2, Kcnj12, Kdelr2, Krt72, Lag3, Lamtor1, Lims2,
Lpgat1, Lrrc20, Lsm12, Lynx1, Mad2l1bp, Map2k2, Mast2, Med25, Mgst3, Mlxipl, Mrpl12, Musk, Myl9, Myo10, Ndst1, Nedd4, Noct, Ntn4, Ogdh, Pacsin2, Pcx, Pdia4, Pdpr, Pex10, Pfn1,
Pggt1b, Phrf1, Pi4kb, Plec, Plpp6, Polr2h, Polr2i, Ppara, Ppp1r3c, Pptc7, Ppy, Prodh2, Psg23, Ptgds, Rab8b, Rabl6, Rala, Rcan1, Rem1, Ring1, Rmdn1, Sag, RP23-446E21.5, Rraga, Rtn1,
Ryr1, Sbf1, Scaf4, Sdc4, Serinc2, Sesn3, Sh2d6, Slc25a30, Slc27a4, Slc35a4, Slc38a3, Slc39a3, Smad3, Smarca4, Snai1, Sort1, Speg, Spen, Sptan1, Sptb, Srrm2, Ssna1, Stk25, Sypl2, Tagln,
Tcam1, Tekt2, Tfdp1, Tfrc, Timp4, Tlr9, Tmem167b, Tmem69, Tmem94, Tnfrsf21, Trp53inp2, Ubl7, Usp12, Zbtb16, Zdhhc5, Zfand5, Zfp106, Zfp507, Zfp770

Study: GSE9954
